Gene list: CPC006 MCF7 6H-nsc 23766-160.0
Species: Homo sapiens
Database: Enrichr library LINCS L1000 Chem Pert
Set type: genes differentially expressed after treatment with a drug or compound
Resource: https://clue.io/

Up-regulated or higher (43):
PRY, AQP1, NQO2, CCR1, AZGP1, NOSIP, PTK2B, NPEPL1, CEP76, ARHGAP19, BCLAF1, MSX1, GTF2E2, LDB3, SOX11, COL2A1, XK, SPICE1, CYP3A43, MPP3, SIGLEC8, GYG2, PKLR, KHDRBS3, IL13RA1,
TBC1D9B, CCND2, CHD8, SPDL1, PRPF18, RPA1, PAIP1, HIC2, PTPRF, CD68, ZNF443, CYLD, REEP4, ARFRP1, PLCE1, KAT7, CPD, ARHGAP22

Down-regulated or lower (26):
B4GALT7, BBS7, CACYBP, CASC3, CBFA2T2, CDC14B, CENPC, CLTA, DNAJC4, DNAJC6, DSG2, EML3, ENPP1, FAM120A, GOSR2, HFE, HHEX, HLF, HLTF, HSPH1, MELK, NTRK2, RAB3GAP1, RFX5, TACC2,
ZNF586
